Organism: Rattus norvegicus
Source: Enrichr library DrugMatrix
Set type: genes differentially expressed in rat or human cells and tissues after a compound
Resource: https://ntp.niehs.nih.gov/drugmatrix/

Up-regulated or higher (318):
Abcc2, Abcc3, Acaa1b, Acaa2, Acox1, Acsl3, Acsl4, Acsm2, Adh1c, Adi1, Akr1a1, Akr1b15, Akr1d1, Akr7a3, Aldh3a2, Anapc5, Apoa1, Apoe, Arf4, Arhgap11a, Atp5f1c, Atp5f1d, Atp5mc2, Atp5pb, Atp5po,
Atp6v1c1, Babam2, Bet1, Bsg, Btf3, Bzw1, C18h18orf32, C1qbp, C4bpb, Calm2, Canx, Casp4, Cavin3, Cbr4, Cd74, Cdc42, Cdca8, Cdh1, Cdk1, Cdv3l1, Cela1, Ces1c, Cfl1, Cidea, Cks1b,
Cldn3, Clu, Cnn3, Coa5, Col18a1, Copa, Copb2, Coq3, Cox19, Cox5a, Cox7a2l, Cox7b, Cstb, Cth, Ctsl, Cyb5a, Cycs, Cyp17a1, Cyp2c22, Cyp4b1, Cyp51, Dars1, Dctpp1, Ddx27, Decr1,
Dnajc15, Dnajc3, Uox, Dnpep, Dohh, Dpp4, Dram2, Dynll2, Ebpl, Echs1, Eef1b2, Eef1g, Ehhadh, Eif2s1, Eif2s2, Eif3g, Eif3h, Eif4a1, Epcam, Ephx1, Ephx2, Esd, Etf1, Exosc4, Fabp2,
Fads1, Fam98a, Fkbp11, Fkbp1a, Fmo5, Fth1, G0s2, G3bp2, Gadd45a, Gars1, Gc, Gdi2, Gnpnat1, Grpel1, Gsta2, Gstm1, Gsta3, Gstp1, Gstt3, Gtpbp2, Guk1, Hbs1l, Hikeshi, Hmgcs1, Hmgn1, Hmgn3,
Hnrnpf, Hnrnpk, Hprt1, Hsbp1, Hspa5, Hspe1, Ibsp, Ilk, Itpa, Klf6, Lage3, Ldha, LOC100912041, Lrpprc, Ltap1, Mal2, Manba, Map2k1, Mgmt, Mgst1, Mif, Minpp1, Mmp15, Mrfap1, Mrpl17,
Mrpl28, Mrps12, Mrps24, Mrps7, Msmo1, Mterf4, Mvk, Myh9, Napa, Ndufa5, Ndufb11, Ndufb8, Nedd8, Nfe2l2, Nit1, Nme1, Nme2, Npm1, Nqo1, Nsa2, Nsun2, Nudt21, Osbpl9, P4hb, Pdcd6ip,
Pdia3, Perp, Pfdn1, Pfdn5, Pgam1, Pgrmc1, Phb2, Phlda3, Pitpnb, Pitrm1, Plin3, Plpp2, Plrg1, Pnpla2, Pnpt1, Pnrc1, Pold4, Polr2g, Pon1, Ppa1, Prdx1, Prdx2, Prdx4, Prps1, Psma1,
Psma4, Psma5, Psma6, Psmb3, Psmc1, Psmd2, Psme1, Ptgr1, Pts, Pttg1ip, Rab11a, Rab29, Rack1, Rad23b, Reep6, RGD1561181, RGD1563521, RGD1564906, RGD1565157, Rheb, Rnaset2, Rnf10, Rpl10, Rpl10a, Rpl12,
Rpl21, Rpl23, Rpl29, Rpl32, Rpl39, Rpl6, Rps10, Rps11, Rps15, Rps17, Rps19, Rps20, Rps3a, Rps5, Rps6, Rps8, Rpsa, Rraga, RT1-Da, S100a16, Sec11a, Sec22b, Selenbp1, Selenof, Selenop,
Selenow, Serp1, Sf3b2, Slc16a1, Slc22a1, Slc22a18, Slc25a3, Slc39a4, Slc3a2, Slc40a1, Smad5, Smpd1, Snrpel1, Snw1, Sorbs2, Spc24, Sptbn1, Srm, Srsf5, St3gal6, Stmn1, Stradb, Sub1, Sult1b1, Swi5,
Taldo1, Tbca, Tbce, Tceal9, Tcp1, Tent2, Timcc, Timm17a, Timm23, Timm8a1, Tjp1, Tm4sf4, Tmed10, Tmed2, Tmed7, Tmem126a, Tmem14c, Tprg1l, Trap1, Tstd3, Tubb4b, Tubb5, Txn1, Txndc12, Ube2b,
Ube2z, Ubl4a, Ubqln1, UGT1A6, Ugt2b15, Urah, Uso1, Usp3, Vdac2, Vdac3, Vmp1, Vps29, Wbp2, Wdr18, Xylb, Yipf5, Zfp36l1

Down-regulated or lower (282):
Aadat, Abat, Abca8a, Abcb11, Abcc6, Acadm, Acads, Acadvl, Acat1, Acly, Acp2, Acsl1, Acss2, Adhfe1, Adipor2, Adora3, Adtrp, Auh, Agt, Agxt2, Ahcy, Akr1c14, Alad, Alb, Amacr,
Anapc11, Ang, Apcs, Apoa2, Apoa5, Apoc1, Araf, Arap1, As3mt, Asgr1, Asgr2, Aspg, Atp5f1a, Atp5mc3, Atp5mf, Atp6v0b, Avpr1a, Azgp1, Baat, Bckdhb, Bkgd, Bri3, C1qa, C1qb, C1s,
C2, C3, C9, Ca3, Carhsp1, Cbs, Ccdc80, Cd302, Cdc50a, Cdip1, Cdo1, Cfi, Chdh, Chpt1, Chtopl1, Cideb, Cisd1, Clp1, Clta, Comt, Cp, Cpb2, Cpped1, Cpq, Crym,
Csad, Csrp1, Ctsf, Cxcl12, Cyp1a2, Cyp2a2, Cyp2c11, Cyp2c6, Cyp2e1, Cyp3a18, Cyp3a23-3a1, Cyp4f6, Cyp7a1, Dcxr, Ddc, Depp1, Dgat2, Dpyd, Dusp11, Ebp, Echdc2, Enpep, Enpp3, Ergic1, Etfb,
F10, F5, Fabp1, Fads2, Fahd2a, Fasn, Fbp1, Fcna, Fetub, Fgb, Ftcd, G6pc1, Gamt, Gbe1, Gchfr, Gck, Gckr, Gjb1, Glod5, Gls2, Glul, Gnmt, Grhpr, Gucy1b2, H1f0,
Haao, Hacl1, Hadh, Hao2, Hebp1, Herpud1, Hmga2, Hp, Hsd17b10, Hsd17b6, HSD3B, Hsd3b7, Hspa8, Htra1, Icam1, Ifngr1, Igfbp3, Inmt, Insig2, Isca2, Itih3, Itih4, Kank1, Khk, Pnp,
Lamp1, Lamtor2, Lamtor4, Lcat, Ldhal1, Lipc, LOC120101643, Lrp1, Luc7l2, Lypla1, Man1a1, Maob, Map2k5, Mat1a, Mbl1, Mcee, Mgat4b, Mpnd, Mrpl53, Msrb1, Mtarc1, Mtarc2, Mxd4, Ndufs2, Ndufs6,
Ndufv2, Nipsnap1, Nit2, Nlgn2, Nop10, Npc2, Nr1h4, Nrbp2, Nrep, Nudt4, Oaf, Oas1k, Os9, Pabir1, Pacc1, Pah, Papss2, Park7, Pcca, Pck1, Pdia5, Pecr, Pemt, Pex5, Pfkfb1,
Pigr, Plbd1, Plbd2, Plg, Pmvk, Pc, Pon2, Popdc2, Ppif, Ppp1r3c, Ppp4r3a, Prelid1, Proc, Prodh1, Prodh2, Prph, Psmb4, Pxmp2, Pyroxd2, Qprt, Rarres2, Rbp1, Rdh7, Reln, RGD1309362,
RGD1565889, Rida, Rnase4, Rnf130, Rnls, Sc5d, Scp2, Sdc2, Sdf4, Sdhb, Sds, Sephs2, Serpina10, Serpina11, Serpina3c, Serpina3m, Serpina3n, Serpind1, Serping1, Shmt2, Slc10a1, Slc19a2, Slc22a7, Slc37a4, Slc38a3,
Slc39a8, Slco2b1, Smim14, Spp2, Srd5a1, Stac3, Sult1a1, SULT1C1, Sult1e1, Sult2a1, Tacr1, Tgoln2, Tmem150a, Tmem176a, Tmem205, Tmem256, Tpt1, Tsc22d1, Tsku, Tspan12, Tst, Ttn, Tyrobp, Ufsp2, Upb1,
Uqcrh, Use1, Vegfa, Vkorc1, Vtn, Zfhx4, Zfp260

Set: Methapyrilene-100 mg/kg in CMC-Rat-Liver-3d
